# CPC006 A673 6H-arachidonyl trifluoro-methyl ketone-80.0

Organism: Homo sapiens
Source: Enrichr library LINCS L1000 Chem Pert
Set type: genes differentially expressed after treatment with a drug or compound
Resource: https://clue.io/

Up-regulated or higher (157):
AASS, ABCA1, ACO2, ADCY2, ADCYAP1, ADH5, AKAP8L, AKAP9, AKR1B1, ALDOB, AMZ2, ANGPT2, ANKRD10, ANKRD12, ANXA2P1, ANXA2P2, AP2S1, APOE, ARHGAP35, ARHGEF3, ARHGEF6, ARID1A, ARIH1, ARL4C, ASMTL,
ASPN, ASRGL1, ATP6V1E1, AURKA, B3GALT1, BCL2L14, BIRC5, BNC2, BSPRY, BTN3A3, C11ORF48, C11orf71, C2CD5, C5, CALM3, CAPN10, CASKIN2, CAV2, CCL25, CCND2, CCR3, CD4, CD40, CD44, CD81,
CDHR1, CDK16, CEP68, CEP97, CFH, CLEC16A, CLN3, CLU, CNOT8, COPZ2, COQ8A, CRB1, CRLF2, CSNK1A1, CTF1, CYLD, CYP51A1, DCTD, DDX18, DDX19A, DDX4, DDX60, DGCR11, DICER1, DMAC2,
DOCK9, DPM2, DTL, EDA, EIF1AX, EN1, ENSA, EP300, EPOR, EPS8, ERGIC3, ERLIN1, FAM13B, FAM149B1, FBL, FBXL12, FMO2, FOXC2, GOLGA2, GPER1, GREM2, GYS1, HDC, HIGD1B, HIGD2A,
HLF, HNF4G, HNRNPH2, HOMER2, HSP90B1, HSPH1, IFI44L, IGHM, INF2, ING1, INVS, ITGB3, JMJD7, LAP3, LOXL1, MELK, MIA2, MNAT1, NPBWR2, NPHP4, NR2F6, NREP, NUP153, OGFOD2, P4HA2,
PCDH7, PHGDH, PKP3, PMP22, PMPCA, PNLIPRP2, PODNL1, POU5F1P4, PPP1R14B, PTK2B, PXMP2, RARB, REG1CP, RGS2, RHOV, RNF34, SH3BP5, SLC52A1, SMC1A, SOX11, SPACA9, SPPL2B, ST3GAL6, SYNGR3, TMEM258,
TMEM267, TRAPPC3, TRIM13, UBE2C, UBE3B, UTP14A, ZNF586

Down-regulated or lower (26):
- ANO10 (anoctamin 10)
- AP3S2 (adaptor related protein complex 3 subunit sigma 2)
- APLNR (apelin receptor)
- ASAP2 (ArfGAP with SH3 domain, ankyrin repeat and PH domain 2)
- CDK4 (cyclin dependent kinase 4)
- CNOT4 (CCR4-NOT transcription complex subunit 4)
- COL4A3 (collagen type IV alpha 3 chain)
- COPB2 (coat protein complex I subunit beta 2)
- DOC2B (double C2 domain beta)
- EGFR (epidermal growth factor receptor)
- FAM50A (family with sequence similarity 50 member A)
- FBXO38 (F-box protein 38)
- FERMT2 (FERM domain containing kindlin 2)
- GTSE1 (G2 and S-phase expressed 1)
- ID2 (inhibitor of DNA binding 2)
- ILF2 (interleukin enhancer binding factor 2)
- JMJD6 (jumonji domain containing 6, arginine demethylase and lysine hydroxylase)
- LHX1 (LIM homeobox 1)
- NIPSNAP1 (nipsnap homolog 1)
- NUDT18 (nudix hydrolase 18)
- PRUNE1 (prune exopolyphosphatase 1)
- PSMG1 (proteasome assembly chaperone 1)
- PTK2 (protein tyrosine kinase 2)
- STAT5B (signal transducer and activator of transcription 5B)
- TALDO1 (transaldolase 1)
- TANC2 (tetratricopeptide repeat, ankyrin repeat and coiled-coil containing 2)
